CRCGN017_MCF10A.WT.HP_24H:C06
Homo sapiens, Harmonizome dataset Carcinogenome Chemical Perturbation Carcinogenicity Signatures

leflunomide 11.11 um perturbation at 24 h in MCF10A.WT.HP (Carcinogenome)

Set type: small molecule perturbation
Association: gene-small molecule perturbation associations by differential expression of gene following small molecule perturbation
Measurement: gene expression by L1000 assay

Increased expression (14):
CCP110, CERK, CIAO3, SNAP25, CASP2, BZW2, SPAG4, FIS1, ABHD6, STK10, SSBP2, ACAA1, MTA2, TIAM1

Decreased expression (21):
LRP10, WASHC5, CDKN1B, KIF14, CHIC2, RNF167, TRAPPC3, HACD3, MSN, KRT14, PARP2, HS2ST1, CCT5, SLC2A6, RPA3, PLEKHB1, ANXA2, VAT1, PFN1, CD81, P4HA2
